Organism: Homo sapiens
Source: Harmonizome dataset GEO Signatures of Differentially Expressed Genes for Viral Infections
Set type: virus perturbation
Association: gene-virus associations by differential expression of gene following viral infection
Measurement: gene expression by microarray

Increased expression (300):
FMNL2, LBH, TSSC4, RGL3, VPS36, GYG2, LOC100507053, ZNHIT2, CELSR1, DHX58, ARMH3, PAK6, RARA, JAML, TRIM29, NKX1-2, GABRG3, APPL2, SNCAIP-AS3, NAP1L4, HAGH, SRI, B3GALT4, DLC1, BTBD6,
F2R, GLMN, CACNA1A, CBLN1, CYP4F11, CASKIN1, COL5A2, IQCC, NKX2-2, DEFB125, PANX2, MYO15B, CACFD1, FIGN, MXRA7, RCC1L, SLC7A13, TMEM69, RAB3IP, NXPH1, PGLYRP4, POU5F2, CSNK1A1, PEX13, FARSA,
C17orf78, PCBP1, POU2F2, TOX3, LYPD1, SLC28A3, LMX1A, ALG3, ODAD3, TRIM8, PRPF38A, MTNAP1, COL4A3, SRSF6, ZNF707, LRCH2, CRHR2, HSP90B1, DMRTA1, PTPN7, CDK5RAP1, NSD3, KLC1, CDK1, SERPINB3,
HVCN1, KRTAP19-3, GGH, SHC1, SRARP, SEC22B, ZNF782, TESK1, RCBTB1, PPP1R3E, GNG13, ARHGEF3-AS1, THAP7, FAM89A, FAM13B, UMPS, PIK3CA, CTNS, RHOG, LMNB2, SACK1F, KLHL17, SLC5A11, HPF1, ASAP1-IT1,
DOK1, SLC10A4, ZNF74, YPEL2, MDH1B, ZMAT4, SSRP1, SOCS4, PPP3CA, CPZ, NPPA, OTOR, WDCP, CIBAR1, OSM, PRG2, CBLL2, NT5C, WDR74, SPRED2, NEDD9, SLC25A51, KIAA1958, SINHCAF, FZD8,
WBP2, MAP2, OSBPL8, SLC38A12, SLC39A4, NACA, RHOD, SPIB, SCYL3, EVL, HOXA6, SRGAP1, AMBRA1, GREB1, B4GALT6, SV2A, FBH1, FARSB, RNF152, LTO1, KHDC4, LPCAT4, SAXO2, OSTF1, SSU72,
DMRT3, TSTD1, DMGDH, WNK3, EFHC2, ATF1, ZNF750, ARCN1, RPLP2, ZNF512, ICOS, KREMEN1, ZNF721, CDH26, PADI4, PHAX, PLEKHB1, NLRP8, SLC22A7, AMIGO2, PGM5, OR1E2, CRKL, C1orf210, HSD17B7P2,
PLCH1, NUBP1, UGT1A6, SERINC4, C3AR1, APOO, FNDC4, PSD2, LINC00517, KLHDC2, PRSS46P, PEX16, ANXA6, OPRL1, HLA-DPA1, CCR7, HOXB8, LEFTY2, RHOA, LOC283861, SAMSN1, SNX16, SLC9A3-OT1, GON4L, LUC7L3,
PPM1M, PIGM, EFCAB6, OR51T1, SCML4, FCRL1, CD4, MAN2B1, HEATR1, RNF19A, TRMT1, ST8SIA1, ENPEP, ELAC1, SLC20A1, NSD1, SYT15, MIGA2, MAGEC1, GTF3C6, CACNB2, GALNT2, CCNT1, SNX11, AQR,
CDH3, GLIPR1L2, SLC7A3, OTUD4, RABL3, SNCG, ZFP62, USF1, TK2, SEPHS1, SMC5, RPAP3, TUBB2B, SH3BP5, PPP1R9A, JMY, ST8SIA6, CFAP276, TUBB4A, FBLIM1, ZAP70, NR5A2, QDPR, MSRB3, KIAA0319L,
PHF3, PLXNB1, IFT70B, LCORL, UBA2, RNASE1, CDH20, IGHV3-48, NUDT19, SERAC1, SLC4A9, CDH7, CCL23, ZNF701, MEOX1, STYX, DPP7, SFPQ, RAB39B, TXLNB, POC5, MBD5, SPIN2B, ACOXL, MANBAL,
CLEC4A, MORC2-AS1, MYF6, NALCN, PTPRS, AK7, CTSS, NHERF1, ARHGEF3, SLC2A2, B3GAT3, XIST, POLR2E, PGAM5, PALD1, OR4A5, FTMT, FANCC, LOC727944, CLEC4D, NACC2, ATIC, PPP4R3A, C5, SOX4

Decreased expression (300):
MEDAG, TP53BP2, OR51M1, SDCBP, HPD, KRT16P3, PKHD1L1, TTC12, KRT75, AGBL1, PTGER3, TEX56P, GCKR, C9orf40, DTYMK, SLC51A, PHTF2, ZDBF2, C16orf82, ANKRD23, TPP2, PTX3, PLA2G3, CHMP3, FMOD,
KCTD20, DDO, VDR, LOXL2, BMX, CHLSN, CDC25C, SCAF4, SNORD20, MARCHF3, SETD6, OR2AG2, RNF122, GADD45A, HEMGN, HERC6, KLF7, ALG5, LRRC18, ACRV1, KRT36, KIF5A, TRPC4, TEKTL1, SLC2A10,
TMED9, WHAMMP3, CDC27, KCTD19, C10orf88, GAL3ST3, FBXO43, RAB2A, OGDHL, RRN3P1, SPOP, PLA2G12B, METTL21A, ZNF785, PRR11, GNE, PROSER1, GLCE, SLC34A3, INSL6, OPA1, SLC20A2, EMB, CASP8AP2, ITGB7,
ZDHHC23, AKIRIN2, TMEM154, TNS2, AKAP1, PANK4, UROS, PANK3, PPP1CA, AIMP1, MS4A7, LLGL1, RNASE7, TTC9C, SYNJ2, MST1R, GLTPD2, NEK7, CABP1, C18orf54, NUDT15, CA7, FAM30A, RXFP2, ST3GAL4,
PYGL, UQCRFS1, GRIK4, OSBPL6, ARAF, IGF2BP3, TIMM50, FRS2, CCDC71L, ZNF564, PSMA3, KSR1, C1orf216, TNS4, MGST1, R3HCC1, PCDHGA7, SPG7, ARMS2, BSCL2, RCN1, PNPO, LGALS4, HOXC4, TSSK4,
MS4A5, ZBTB7A, SELENOS, LOC440149, SRPX, RAD21, CLSTN3, BOD1L1, KRT76, LOC100507521, CXorf38, NRXN2, PTER, SALL4, SRD5A3-AS1, HCN3, RBFOX3, TAF5, MT2A, TAF6, MLXIP, NKTR, MYOZ1, LOC643623, ANKHD1-EIF4EBP3,
CCNP, RTL5, OAZ1, CIAO3, PPME1, ART1, TMEM161B, MEST, TSLP, ZBTB9, SLA2, SPAG9, LY9, MYO5B, HCG27, GFRA2, ITPKB, DCBLD2, SKP1, CORO1B, ITPRIP, NOTO, TSPYL5, PCCB, SAT2,
CNOT9, RAB4B, SRPX2, PAGE4, GAL3ST4, SLC25A3P1, RPS3A, GNRH1, ZNF132, NRP2, H2BC4, TTK, CBLIF, NEUROD1, DMWD, TYRO3, SULF2, RCE1, FCRL3, HSD3B2, DENND1B, PRKAA1, NR1D2, NECAP2, CMTM3,
LOC100505622, NTPCR, EFCAB7, H3C6, TLX3, SYAP1, TTC16, GDPD1, MAST1, FUT8-AS1, ADCY4, PARP14, PDXDC1, MAGEB3, GNAT1, OR5K3, MB21D2, ELMOD2, LECT2, CCT7, GSTZ1, HGSNAT, ALKAL2, TSTD2, AVP,
TNFRSF13B, LOH12CR2, STARD4, GAMT, ITIH4, ANKRD13C-DT, TUSC1, ZNF585A, SMOC2, ZNF101, OR4S2, SPATA4, TMEM200A, SYT9, CLDN2, ZFP1, TIMM29, YY1, ST6GAL2, ZBTB33, MGST3, AXIN2, CYP2R1, C19orf44, MTA2,
BABAM2, OR1C1, SRFBP1, NOS3, MPV17, TTLL8, RSPH10B, HDAC9, RAN, EPHA7, TBC1D20, NOTCH3, MAK16, D21S2088E, GRIN3B, ADAMTS1, GRAP, SLC6A16, TMPRSS11E, UBE2R2, HEY1, PRPF18, TPD52L2, SIRPB2, KLK7,
MARS1, CLDN14, LYPD6B, SNRNP27, NPM1, RASGRP3, RBM7, NUP210P1, HYLS1, BLTP1, PCED1B, PPP1R42, MYO9B, PCDHAC2, ASB9, MN1, RTL9, DNASE2, SFXN4, ATP6V0E1, EML1, FSAF1, GPC6, GCN1, ASIC5

Set: icSARA deltaORF6_3Hour_23365422_GSE33267
Study: GSE33267
Link: http://www.ncbi.nlm.nih.gov/geo/query/acc.cgi?acc=GSE33267
